CPC002 HA1E 6H-l-689,560-10.0
Homo sapiens, Enrichr library LINCS L1000 Chem Pert

Set type: genes differentially expressed after treatment with a drug or compound
Resource: https://clue.io/

Up-regulated or higher (95):
- ABI2 (abl interactor 2)
- ACSF2 (acyl-CoA synthetase family member 2)
- AHCYL2 (adenosylhomocysteinase like 2)
- BRD3OS (BRD3 opposite strand)
- BTF3P11 (basic transcription factor 3 pseudogene 11)
- CAPRIN1 (cell cycle associated protein 1)
- CDC14A (cell division cycle 14A)
- CDKN1B (cyclin dependent kinase inhibitor 1B)
- CHAC1 (ChaC glutathione specific gamma-glutamylcyclotransferase 1)
- COX7A2 (cytochrome c oxidase subunit 7A2)
- COX7C (cytochrome c oxidase subunit 7C)
- CPD (carboxypeptidase D)
- CUL9 (cullin 9)
- CYBB (cytochrome b-245 beta chain)
- DCTD (dCMP deaminase)
- DTL (denticleless E3 ubiquitin protein ligase adapter)
- DTX2 (deltex E3 ubiquitin ligase 2)
- DYNLT3 (dynein light chain Tctex-type 3)
- EPS8 (EGFR pathway substrate 8, signaling adaptor)
- GAPDH (glyceraldehyde-3-phosphate dehydrogenase)
- GMFB (glia maturation factor beta)
- HMGA2 (high mobility group AT-hook 2)
- HNRNPA3 (heterogeneous nuclear ribonucleoprotein A3)
- HSPG2 (heparan sulfate proteoglycan 2)
- HTR2C (5-hydroxytryptamine receptor 2C)
- HTR3A (5-hydroxytryptamine receptor 3A)
- HUNK (hormonally up-regulated Neu-associated kinase)
- HUS1 (HUS1 checkpoint clamp component)
- HUWE1 (HECT, UBA and WWE domain containing E3 ubiquitin protein ligase 1)
- IFNAR1 (interferon alpha and beta receptor subunit 1)
- IFT122 (intraflagellar transport 122)
- IGHM (immunoglobulin heavy constant mu)
- IL16 (interleukin 16)
- IL6ST (interleukin 6 cytokine family signal transducer)
- IPO9 (importin 9)
- ITCH (itchy E3 ubiquitin protein ligase)
- ITGA8 (integrin subunit alpha 8)
- ITM2B (integral membrane protein 2B)
- JUN (Jun proto-oncogene, AP-1 transcription factor subunit)
- KAT7 (lysine acetyltransferase 7)
- KAT8 (lysine acetyltransferase 8)
- KCND3 (potassium voltage-gated channel subfamily D member 3)
- KCNJ12 (potassium inwardly rectifying channel subfamily J member 12)
- KDELR2 (KDEL endoplasmic reticulum protein retention receptor 2)
- KDM5B (lysine demethylase 5B)
- KHDRBS3 (KH RNA binding domain containing, signal transduction associated 3)
- KIF18B (kinesin family member 18B)
- LIMCH1 (LIM and calponin homology domains 1)
- MAP7D1 (MAP7 domain containing 1)
- MARS1 (methionyl-tRNA synthetase 1)
- MCTP1 (multiple C2 and transmembrane domain containing 1)
- NOS2 (nitric oxide synthase 2)
- NPEPL1 (aminopeptidase like 1)
- NPRL3 (NPR3 like, GATOR1 complex subunit)
- NR4A1 (nuclear receptor subfamily 4 group A member 1)
- NRL (neural retina leucine zipper)
- NRP2 (neuropilin 2)
- NSDHL (NAD(P) dependent 3-beta-hydroxysteroid dehydrogenase NSDHL)
- OGT (O-linked N-acetylglucosamine (GlcNAc) transferase)
- PDE3B (phosphodiesterase 3B)
- PDE4DIP (phosphodiesterase 4D interacting protein)
- PPFIBP2 (PPFIB scaffold protein 2)
- PPIA (peptidylprolyl isomerase A)
- PPP1CA (protein phosphatase 1 catalytic subunit alpha)
- PRAMEF11 (PRAME family member 11)
- PRR14 (proline rich 14)
- PRY (PTPN13 like Y-linked)
- PSMB1 (proteasome 20S subunit beta 1)
- PSMB5 (proteasome 20S subunit beta 5)
- PTPN21 (protein tyrosine phosphatase non-receptor type 21)
- PTPRJ (protein tyrosine phosphatase receptor type J)
- REEP4 (receptor accessory protein 4)
- RPA1 (replication protein A1)
- RREB1 (ras responsive element binding protein 1)
- SLC25A13 (solute carrier family 25 member 13)
- SMYD3 (SET and MYND domain containing 3)
- SOS2 (SOS Ras/Rho guanine nucleotide exchange factor 2)
- TAF4 (TATA-box binding protein associated factor 4)
- TAFAZZIN (tafazzin, phospholipid-lysophospholipid transacylase)
- TALDO1 (transaldolase 1)
- TANC2 (tetratricopeptide repeat, ankyrin repeat and coiled-coil containing 2)
- TANK (TRAF family member associated NFKB activator)
- TBC1D1 (TBC1 domain family member 1)
- TEAD3 (TEA domain transcription factor 3)
- TM2D3 (TM2 domain containing 3)
- TRAPPC3 (trafficking protein particle complex subunit 3)
- TXNRD1 (thioredoxin reductase 1)
- UBR7 (ubiquitin protein ligase E3 component n-recognin 7)
- UGDH (UDP-glucose 6-dehydrogenase)
- USP15 (ubiquitin specific peptidase 15)
- WASHC3 (WASH complex subunit 3)
- WNT7A (Wnt family member 7A)
- ZBTB24 (zinc finger and BTB domain containing 24)
- ZNF329 (zinc finger protein 329)
- ZNF362 (zinc finger protein 362)

Down-regulated or lower (40):
- BEX4 (brain expressed X-linked 4)
- HGD (homogentisate 1,2-dioxygenase)
- CLDN7 (claudin 7)
- DOCK5 (dedicator of cytokinesis 5)
- CALM1 (calmodulin 1)
- ABCD1 (ATP binding cassette subfamily D member 1)
- CDK10 (cyclin dependent kinase 10)
- ARHGAP25 (Rho GTPase activating protein 25)
- CEP57 (centrosomal protein 57)
- ARMC9 (armadillo repeat containing 9)
- GNG5 (G protein subunit gamma 5)
- CNTNAP1 (contactin associated protein 1)
- CAPN1 (calpain 1)
- HDGFL3 (HDGF like 3)
- ERG (ETS transcription factor ERG)
- EVA1B (eva-1 homolog B)
- CALCB (calcitonin related polypeptide beta)
- UBQLN2 (ubiquilin 2)
- ARTN (artemin)
- ARPP19 (cAMP regulated phosphoprotein 19)
- NTRK2 (neurotrophic receptor tyrosine kinase 2)
- ATF7IP (activating transcription factor 7 interacting protein)
- BMP2K (BMP2 inducible kinase)
- ATP6V0C (ATPase H+ transporting V0 subunit c)
- ATXN7L1 (ataxin 7 like 1)
- SLC25A16 (solute carrier family 25 member 16)
- ADCY2 (adenylate cyclase 2)
- NCK2 (NCK adaptor protein 2)
- ATN1 (atrophin 1)
- ECEL1 (endothelin converting enzyme like 1)
- AKR1C1 (aldo-keto reductase family 1 member C1)
- ASAP3 (ArfGAP with SH3 domain, ankyrin repeat and PH domain 3)
- PTPN1 (protein tyrosine phosphatase non-receptor type 1)
- BABAM2 (BRISC and BRCA1 A complex member 2)
- ARHGDIA (Rho GDP dissociation inhibitor alpha)
- FGFR2 (fibroblast growth factor receptor 2)
- BCAT1 (branched chain amino acid transaminase 1)
- EHD1 (EH domain containing 1)
- DNAL4 (dynein axonemal light chain 4)
- ATRX (ATRX chromatin remodeler)
